Organism: Homo sapiens
Source: Harmonizome dataset GEO Signatures of Differentially Expressed Genes for Viral Infections
Set type: virus perturbation
Association: gene-virus associations by differential expression of gene following viral infection
Measurement: gene expression by microarray

Increased expression (300):
REPS2, METTL25B, IFIT3, ZNF726, STAMBPL1, LINC02897, OR2M4, FLRT3, DUSP10, OR8D1, PHTF2, ARMC10, SLC19A1, THBS1, ITIH4, LRRC52, ABCA1, HSD17B10, ANKLE1, OTUD3, STARD4, PRMT2, C21orf58, ZC3H7A, BIRC2,
TFAP2D, HEMGN, RPA2, BMP2, ABHD14B, PTX3, DDX19A, TACC2, KRABD3, RNASE10, ZBTB7A, IFT172, SP100, PLA2G4A, PNMA8B, FAAH2, ZC3H15, ZC3H12C, STK11IP, SPON1, GPC5, PILRA, SKP1, PRR11, AR,
KLHL36, LCORL, PAXIP1, MAPK10, KBTBD6, TJP3, HSPB9, UCHL1, ABCA5, SMTNL2, PEX5L, TIPE3, DPEP3, CCDC166, SIGMAR1, UBXN1, OXSM, TMEM39B, VIP, CEP104, MRPL58, RUSF1, PRMT1, CA1, THY1,
LACC1, B3GALNT2, POLR2G, PRKAB1, NAT10, SCAF8, RILPL2, RTRAF, MYO5B, SSTR2, PVRIG, ZMAT4, PART1, CORO1B, MITF, EFCAB11, EPS15L1, CRYBA2, NR4A1, COMP, CNOT8, CYP11A1, EXOSC5, GTPBP3, PIEZO2,
LRBA, TMEM109, SDHB, ANKRD40, RHOD, MFSD8, HOXC10, TBC1D27P, RHEBL1, SLC4A4, ZNF70, XAF1, G6PD, SHROOM3, KCNH3, LIN7B, POLD4, HCN3, TCIM, DHCR7, PNMT, YY1, DMRT3, ZNF260, PMS2P4,
KLK2, PLN, CCNE1, STAC3, IRX2, GPR87, C18orf54, CDY2A, EIPR1, GNL3, KLK7, PGC, NPAS1, BCAR1, AGFG2, TADA1, ALB, NCOA6, PCDHA5, GUSB, PPP1R1C, LRIT1, ARFGAP2, SAMD9L, ZFX,
IL6, CILP2, TRIP6, SLC35D2, POU3F1, ZNF385A, XKR4, ENTHD1, ACRV1, EWSAT1, FAM151B, SPINK7, ABCD1, IRGC, ADM2, TBC1D7, TMEM196, NEXN, MRPS24, PRKN, CFAP300, KIF13A, MOG, GPR15, OR11L1,
SH2D5, NECAP2, C2orf81, GPR137, ZNF44, CSDC2, ANKRD23, STAU1, CIBAR2, DLAT, RUVBL2, RARA, CCDC59, DHX57, DECR1, DTYMK, LOC643201, CRELD2, C9orf85, CPA3, CD68, DHDDS, PPP1R17, PIAS4, APIP,
TCL1A, SNTG2, ZNF226, ZNF697, BST2, ZNF532, CASZ1, KCNJ15, CARNMT1, SCNN1D, SEMA4G, RIPOR3, PCDHGA8, KRT78, FAM50B, POLR2F, RENBP, PTPRR, DCLRE1B, C9orf40, RESP18, MTHFSD, ZBTB7B, RHCG, RNF10,
HIPK3, STXBP3, IL17B, GNB4, XDH, PSMA8, TMEM154, GZMK, DCAF6, PIGS, SPATA46, COPB2, TJAP1, CTNNA1, KCTD19, TERT, ITGA5, TNNT1, SPRTN, ROMO1, BCHE, KLC4, SLC4A5, PER2, LMNB1,
SSTR3, CCDC38, PLD6, DCAF17, WAPL, CCDC102A, CRYBG2, MMAB, ST8SIA6, MT2A, LOC100505851, SBNO1, IRF6, MSH5, RANBP9, PCDH15, ARVCF, AARSD1, C1orf226, UBQLN2, ZIM2, NSUN7, MATN1-AS1, PLLP, AGRP,
SMU1, TOMM20L, POU2F3, SKIC2, ADCY6, C1orf53, SSBP2, ZDHHC2, LRRC15, AHCTF1, S1PR5, SLC12A3, TEC, H2BC4, NPTX1, TLR2, BNIP2, SULT1A3, SLC16A9, DMRT2, JAK1, GRM1, KRT17, ATP2B4, MAZ

Decreased expression (300):
ADH5, C11orf68, CD63, DNAJC28, PPIL3, LRSAM1, CTSA, ST6GAL2, P2RY12, BNIP1, PDE6D, ZNF205, ALKBH6, PCDH19, PCCB, CA12, NHERF2, COX6B1, IFIH1, TOP1MT, TUFM, TBX5, COG2, DNAJB14, CCDC170,
ARF5, CALR, ARFGAP3, PRR7, ABCC4, OTOP1, ISLR, LOC440434, GET3, FOXO1, LDLRAD3, CXCL14, GPD2, SSH3, TAGAP, LRP12, KLHL21, DPM3, SAXO6, AQP6, C9, DCAF1, PLEKHM1P1, ERGIC3, RHBDL3,
RCL1, HMGN2, ERCC6L2, NUB1, WNT7A, HSPB6, BMP10, SLC44A4, IL5, EDEM3, RHBDF2, DZIP1L, CCP110, CD300LG, NR1I2, SKAP1, DPPA4, SLC35F4, MED29, ZNF397, LIPT1, AICDA, ANAPC15, MMP12, PRKAR2B,
ALKBH2, FBXO36, TMED3, EEF1B2, PAQR3, CALU, ABCC9, RBM20, ALKBH8, TMEM9B, VCF2, FYB1, FGD5-AS1, EIF5, ALDH1A1, LDAH, FDCSP, ZNF621, HSD3B7, MTFR1, SLC27A3, GTF3C5, BCAP31, CDKL5, FERD3L,
MAMDC4, MYO1A, WFIKKN2, ASNS, MCMDC2, NMUR1, GALNT6, PSMB6, ERICH6B, RNASEK, SCUBE1, LCE1A, CABYR, ZNF441, FZR1, RPSAP52, FLJ44896, MAGT1, OSR1, PHF5A, SLC52A2, MMAA, LRRC40, GCM1, KCNK5,
METTL16, MCU, CAVIN2, AASDH, EHMT1, ETFA, BMP3, UCN2, CFAP47, MOCS1, FAM3D, COMTD1, SQOR, PLA1A, MORN2, THAP2, L3MBTL4, CHCT1, P3H3, TSPAN1, H4C5, PDGFRL, PUS1, FUCA1, FAAP20,
TTC29, MTR, LRCH2, ACADSB, MTNR1A, UBE3D, CRLF1, SLC22A11, APOC1, PTER, LOC285628, VAX1, LGALS9, AGBL4, NEU4, OSGEPL1, HEBP1, C4BPA, ABCG4, TACC1, ALOX12B, MMP13, ZIK1, OBSCN, DANCR,
ECT2, ANKRD11, OR1G1, RECQL4, DNM1P35, HMBS, NCAN, NCAM2, PRMT6, SRM, FES, WDR83OS, TMEM270, EML1, BIN2, CEP164, METTL25, LTC4S, MMP16, FOXJ2, CAPN5, TRPV1, FAM133A, CDYL2, STON1,
FCGR1A, CNPPD1, LOC100507033, L2HGDH, TTK, CASC3, DEFB125, SEMA6D, BCL7A, GAB2, SLC22A1, ZNF576, ENDOU, GEN1, XYLT2, CTSO, IRAK3, FOXQ1, COX6B2, MRPL11, ACTN1, ATAD1, CYB561D2, LTA4H, CSH2,
CFHR5, S100B, RNF113A, KCNJ13, AMD1, SNW1, SNRNP27, NRXN3, LMNB2, S100A2, DHX9, HOXB9, ILF2, LOC727944, OPRM1, MTG1, TLE5, POLR1D, SLC39A3, HSH2D, FAM95B1, MPP4, BTBD3, MLIP, SPRR2A,
SEC11A, SSNA1, ZNF335, JCAD, LTB4R, SMN1, HSPBP1, ESRRG, RER1, COQ2, ADRA2B, NLK, FUT7, DDN, ZNF692, LOC221946, TRAPPC10, XPO5, SDK1, TLE2, ALG9, ZBED3, GSTA4, GRIA3, CD226,
OR51B6, MRPL12, CCNJ, SCN1A, KMT5C, MAPK11, COPB1, IL9R, C2CD2L, TANC1, FCER1G, STX5, STRN, FKBP1A, OLIG2, CCDC33, DPP6, OPRL1, SPMAP2L, HSFY1, B4GALT5, CCDC97, OLFML2A, IL17F, CMTM3

Gene set: icSARS CoV_36Hour_23365422_GSE33267
Study: GSE33267
Link: http://www.ncbi.nlm.nih.gov/geo/query/acc.cgi?acc=GSE33267
